BRD-K19220233_JNK-9L_MDAMB231_24_h_0.37_um
Homo sapiens, Harmonizome dataset LINCS L1000 CMAP Signatures of Differentially Expressed Genes for Small Molecules

Set type: small molecule perturbation
Association: gene-small molecule associations by differential expression of gene following small molecule perturbation
Measurement: gene expression by L1000 assay

Increased expression (31):
1060P11.3 ABHD6 AKR1C1 ANKRD10 ATP1A1 CDKN1A CES2 CXCL8 CYB5R1 DHCR24 ETFB GLS H2BC12 H2BC12L H2BC5 HCAR3 L1CAM LAMP3 MYRF NMU OLFM1 OXA1L PCK2 PGC PPIF
PTGS1 S100A2 SLC1A1 SPINK1 TREM1 ZMIZ1

Decreased expression (64):
GALNT3, MFAP5, PSME4, GRAMD2B, CNN3, SGK1, PHACTR2, ID4, PLAGL1, MAP7, TGFBR2, TRAF5, MSRA, ESR1, SELENOP, TCF7L2, ELF5, PTCH1, CXCL12, PEX11A, ANK3, PIGB, FBN2, MAF, PDP1,
FLRT2, GZMK, GABRP, ITGA6, ANP32E, MATN2, TMPO, ITM2A, BCL11A, IGFBP3, QPCT, AUTS2, MARCHF3, OLFM4, PIK3R1, IGL, TSPAN13, POLE2, ADI1, TCN1, AMIGO2, IGF1R, H4C3, TSPYL5, TPM1,
TGFBR3, TCF4, NDRG2, CBR3, ACTG2, MFGE8, ENPP2, MMP9, LTF, CEACAM1, CD2, JCHAIN, AZGP1, MPPED2
